# CPC019 MCF7 6H-BRD-K50204028-10.0

Organism: Homo sapiens
Source: Enrichr library LINCS L1000 Chem Pert
Set type: genes differentially expressed after treatment with a drug or compound
Resource: https://clue.io/

Up-regulated or higher (69):
SKIC2, CBX3, CDHR1, CD93, KLHL27, ZWILCH, AMDHD2, PPBP, GFUS, ITGA4, BAG4, KCNJ12, ZNF10, APBB2, ADCYAP1, GRK6, ITGBL1, HSP90B1, TCTN1, GCLC, CYP2R1, UBQLN2, CDC40, CAPRIN1, LIMCH1,
BTF3P11, AGRN, TBC1D1, HTR3A, HMBS, ERLIN1, PTK2B, TANC2, PRKX, SYNGR3, ABCB6, PROS1, SYNRG, DDX31, CAPG, ZWINT, E2F4, DAP, ARID4B, DICER1, TEAD3, IQCC, DKFZP434A062, NPAT, EBLN2,
ITCH, ENDOU, ZXDC, TMEM258, C5, TAPBPL, CCND1, CDC20, CFH, LIN7A, ZXDB, SH3BP5, LDLRAP1, ATP5PO, PRPF4, EIF2B3, ASRGL1, KCNF1, PLA2G2E

Down-regulated or lower (59):
- ACKR4 (atypical chemokine receptor 4)
- ADCK2 (aarF domain containing kinase 2)
- ADRB3 (adrenoceptor beta 3)
- ADSS2 (adenylosuccinate synthase 2)
- AK2 (adenylate kinase 2)
- ANAPC5 (anaphase promoting complex subunit 5)
- APRT (adenine phosphoribosyltransferase)
- ARHGAP35 (Rho GTPase activating protein 35)
- ARHGEF6 (Rac/Cdc42 guanine nucleotide exchange factor 6)
- ASIC2 (acid sensing ion channel subunit 2)
- BMP7 (bone morphogenetic protein 7)
- C11orf71 (chromosome 11 open reading frame 71)
- CALM1 (calmodulin 1)
- CAP2 (cyclase associated actin cytoskeleton regulatory protein 2)
- CAPN3 (calpain 3)
- CAPN9 (calpain 9)
- CASP10 (caspase 10)
- CCDC33 (coiled-coil domain containing 33)
- CCDC40 (coiled-coil domain 40 molecular ruler complex subunit)
- CCHCR1 (coiled-coil alpha-helical rod protein 1)
- CDK10 (cyclin dependent kinase 10)
- CEP57 (centrosomal protein 57)
- CLN5 (CLN5 lysosomal BMP synthase)
- COCH (cochlin)
- CPSF7 (cleavage and polyadenylation specific factor 7)
- DCP1A (decapping mRNA 1A)
- DDX60 (DExD/H-box helicase 60)
- DNAH3 (dynein axonemal heavy chain 3)
- DPT (dermatopontin)
- DYRK1B (dual specificity tyrosine phosphorylation regulated kinase 1B)
- ECEL1 (endothelin converting enzyme like 1)
- ELOC (elongin C)
- ETHE1 (ETHE1 persulfide dioxygenase)
- FAM215A (family with sequence similarity 215 member A)
- FBXO9 (F-box protein 9)
- FZD9 (frizzled class receptor 9)
- G6PC2 (glucose-6-phosphatase catalytic subunit 2)
- GAB2 (GRB2 associated binding protein 2)
- GAPDH (glyceraldehyde-3-phosphate dehydrogenase)
- GORASP2 (golgi reassembly stacking protein 2)
- HLA-DMA (major histocompatibility complex, class II, DM alpha)
- KIAA0319L (KIAA0319 like)
- KIF18B (kinesin family member 18B)
- LSM14A (LSM14A mRNA processing body assembly factor)
- MNAT1 (MNAT1 component of CDK activating kinase)
- NET1 (neuroepithelial cell transforming 1)
- NMT1 (N-myristoyltransferase 1)
- PPIL2 (peptidylprolyl isomerase like 2)
- PRCP (prolylcarboxypeptidase)
- QKI (QKI, KH domain containing RNA binding)
- RFC5 (replication factor C subunit 5)
- SLC39A4 (solute carrier family 39 member 4)
- SYNE2 (spectrin repeat containing nuclear envelope protein 2)
- TSPOAP1 (TSPO associated protein 1)
- XPO7 (exportin 7)
- ZNF821 (zinc finger protein 821)
- ZNF83 (zinc finger protein 83)
- ZNF862 (zinc finger protein 862)
- ZNF91 (zinc finger protein 91)
